Organism: Rattus norvegicus
Source: Enrichr library DrugMatrix
Set type: genes differentially expressed in rat or human cells and tissues after a compound
Resource: https://ntp.niehs.nih.gov/drugmatrix/

Up-regulated or higher (275):
Gfm1, Rpl18, Vdac3, Eif3g, Rbm25l1, Cert1, Mrpl18, Lars1, Gsta2, Zfand6, Abcc3, Isyna1, Gdi2, Ptpn7, Hibadh, Perp, Hnrnpk, Trnt1, Crot, Psmb3, Glyatl2, Suclg1, Bri3, Rai14, Pxmp4,
Cavin3, Marchf6, Btf3, Hadhb, Washc3, Ran, Xylb, Grpel1, Afg3l2, Slc38a4, Timm17a, Rpl23, Kcna2, Timm23, Slc40a1, Crym, Cyp2c6, Ilk, Klkb1, Rps20, Spon2, Mrnip, Bzw1, Prkar2a, Ube2b,
Akr7a3, Arg1, Adtrp, Thada, Slc7a7, Ibsp, Rab5if, Wdr12, Acaa1b, Clu, Mgst1, Pgam1, Timm8a1, Rpl10, Uqcrc2, Akr1d1, Cdo1, Tnfrsf9, Mrps30, Tmem147, Havcr1, Sult2a1, Smim14, Mrps5, Tmed2,
Xirp1, Ehhadh, Abhd14b, Nudt7, Rheb, Aldh6a1, Jade1, Cox14, Ppcs, Bpnt1, Atp5po, Mrpl11, Rab11a, Npm1, UGT1A6, Lyve1, Lage3, Acox2, Eif4ebp1, Cidea, Reep6, Gc, Psat1, Ugdh, Nsa2,
Pgap6, Hadh, Nudt4, Rnf10, Yars1, Ftcd, Psph, Cnn3, Cisd1, G0s2, Sult1e1, Osbpl9, Tbca, Psma4, Sars1, Acox1, Naxd, Snx5, Atp5pb, Hspa8, Tpsb2, Slc4a4, Vegfa, Psma2, Mrps9,
Eif3h, Hacl1, Ppa1, Pfkfb1, Zeb1, Hprt1, Acsl4, Cdc45, Abcb11, Akr1c14, Fkbp11, Hspe1, Orm1, Sds, Rack1, Katnbl1, Inmt, Selenof, Pold4, Plau, Psmb2, Eif2s1, Pon1, Ndufv2, As3mt,
Lmcd1, Srm, Ddx6, Adhfe1, Acadvl, Ndufb7, Alas1, Stap2, Mat1a, Arl1, Ywhah, Armc10, Ubqln1, Cpt2, Herpud1, Lamp1, RGD1561181, Enpp2, Acsl1, C17h6orf62-ps1, Rps17, Etf1, Slc25a20, Cyb5a, Rps6,
Spcs3, Gars1, Timm10b, Psmc1, Creg1, Tfrc, Ghdc, Rps19, Rpl32, Adgre5, Fth1, Cdv3l1, Ldlr, C1qbp, Cpt1a, Sod1, Nit2, Dph3, Ncln, Hsd17b2, Mrpl30, Rps10, Fmo3, Mst1, Vps29,
Pnpla2, Cyp3a23-3a1, Tusc3, Nnt, LOC679725, Decr1, Agt, Cyp3a9, Immt, Stat3, Rps11, Retsat, Mtch2, Gne, Pcbp1, Rrp7a, Slc25a30, Slc37a4, Cited4, Txn1, Slc3a2, Ptgis, Atp5mc3, Tmem126a, Pabir1,
Tln2, Rpsa, Hmgn1, Nupr1, Me1, Mphosph8, Fbp1, Rps8, Shmt2, Ppp2r1b, Auh, Atp5f1a, SULT1C1, Psmd6, Ephx1, Aox1, Ccng1, Jagn1, Zfp598, Rps5, Vnn1, Cdc42, Ephx2, Mrps7, Eef1b2,
Tcp1, Sult1b1, Hdip1, Mrps35, Ndufb5, Alb, Mrfap1, Eif2s2, Psma6, Slc7a12, Aifm1, Vps51, Iars1, Mobp, C9, Rpl10a, Bckdhb, Clpx, Psmd4, Tacr1, Slc27a2, Commd5, P4hb, Cyp3a18, Asic3

Down-regulated or lower (325):
LOC120101643, Cideb, Cyp2c22, Samm50, Papss2, F10, Ninj1, Gclm, Itm2c, Stat2, Slc10a1, Proc, Insig2, Smagp, Pttg1ip, Os9, Pts, Creld2, Rbp1, Sumo3, Tmem256, Adora3, Cyp1a2, Ldhal1, H1f0,
Gamt, Npc2, Srd5a1, Mdh2, Zfp36l1, Dcxr, Abca8a, Sephs2, Tmed7, Tsc22d1, Slc66a2, Emc10, Fetub, Slc22a18, Sdc2, Cyp2e1, Cd74, Acadm, Gbe1, Ppdpf, Rps15, Isca2, Mtarc1, Phlda3, Ndufb10,
Stac3, Pdia3, Ube2l6, Cmbl, Hsd17b10, Kdelr2, Fads1, Hmgcs1, Cd302, Mpc1, Etfb, Depp1, Mrpl16, Prph, Glod5, Slc22a7, Echdc1, RGD1564906, Spp2, Tm4sf4, Hmga2, Rnase4, Lypla1, Mif, Tpt1,
Fgb, Rpl12, C4bpb, Psmb9, Rpl39, Abcc6, Ccl6, Atp1b1, Msrb1, Anapc11, Sigmar1, Rdh5, Napa, LOC302085, Amacr, Ebp, Baat, Inpp5d, Ndufb8, Psme1, Ppp1r3c, Gjb1, Alas2, Enpp3, Avpr1a,
Cpb2, Pklr, Rnls, Swi5, Grhpr, Upb1, Serping1, Sert1, Adipor2, Mvk, Abcb6, RGD1565157, C1qa, Scarb1, Tuba1b, Mtarc2, Abi1, Fads2, G6pc1, Tmem50a, Nipsnap1, Cth, Id2, Snrnp25, Itih4,
Oaf, Slc7a9, Ahcy, Nt5e, Apoc1, Slco2b1, Slc22a1, Gstt3, Aldh3a2, Ankrd13c, Nlgn2, Gclc, Serpina3m, Arf5, Btg2, Cela1, Slc19a2, C1s, Tent2, Acaa2, Cyp2a2, Tmed9, Cyp2c11, Dynlt3, Wbp2,
Arap1, Mvd, Cyp4f6, Tspan31, Dio1, Pdia5, Ddc, Ca3, Hao2, Lamtor1, Cpn1, Apcs, Serpina3c, Apoa2, Urah, Nipsnap3a, Idi1, C4bpa, Pck1, Lamtor2, Tat, Mcee, Anpep, C5l1, Pnp,
Gnmt, Gprc5c, Cdc50a, Lcat, Psmc2, Arhgef19, Htra1, Tmem97, Mgat4b, Serpina11, Tyrobp, Pemt, Kmo, Mrpl27, Carhsp1, Pc, Psmg1, Pbld1, Spc24, Pdcd2, Laptm4b, Cops4, Hp, Gck, Chka,
Dnajc3, Cd14, RGD1565889, Popdc2, Nfe2l2, Exosc4, Fdft1, Map2k5, Alad, Adprs, Psmb10, Serf2, Apoa5, Gstm1, Gsta3, Rcl1, Srsf5, Erp29, Pah, Tsku, Atp5mc2, Khk, Ces1e, Rarres2, Fcgrt, Ugp2,
Prdx1, Hsd17b6, Tst, Sdf2l1, Ier2, Vkorc1, Tram1, Fcna, Dpagt1, Csad, Ces1c, Adamts1, Xpo7, Cxcl12, Fabp1, Pdia4, Slc34a2, LOC100125365, Lipc, Acta2, Cdh1, Pecr, Uqcrh, Dgat2, Atp5mf,
Phb2, Hhex, Ctsc, Bola1, Hspa5, C3, Acly, Crem, Ugt2b15, Tmem176a, Tmem205, Bmal1, Tubb4b, Tars1, Cyp7a1, Msmo1, Sc5d, Igfbp3, Hmgcr, Stmp1, Serp1, Adh1c, Rab38, Hrg, Glul,
Plg, Sult1a1, RGD1309362, Rnaset2, Apoe, Prodh1, Plaat3, Adi1, Txndc15, Azgp1, Rida, Serpina10, Yipf1, Tmem150a, Selenop, Serpina3n, C1qb, Cyp51, Ang, Rab17, Comt, Wfdc2, Nrep, Masp2, Banf1,
Rdh11, Ypel3, Babam2, Vtn, Icam1, Mbl1, Slc25a25, Dnase1l3, Pnrc1, Cox5a, Acss2, C2, Prodh2, Pmvk, Csrp1, Ldha, Plekhb1, Stmn1, Nsdhl, Atf3, Acat1, Lhpp, Rpl6, Stt3b

Gene set: Norethindrone-375 mg/kg in Corn Oil-Rat-Liver-3d
